# TSPYL5

Organism: Homo sapiens
Source: CM4AI KOLF21J CRISPRi Gene Perturbation Atlas, Harmonizome

Up-regulated genes (231):
ABCA4, ADGRG3, ADH1A, AGBL4, AGTR1, AKIRIN1, AKR7L, ALOX12B, ANGPTL8, ARMH2, ASB17, AVP, BDKRB2, BEX2, C15orf62, C1orf105, C1orf162, C6orf136, C6orf58, CACNB1, CAPNS2, CARS2, CCDC154, CCDC170, CCDC187,
CCL5, CCNA1, CCNI2, CD27, CD274, CD300LF, CD80, CERS6, CHRM5, CLCA2, CLDN16, CLDN34, CLDN9, CNPY2, CPA3, CRH, CSNK2A2, CST11, CSTL1, CUEDC1, CYP1A1, DIS3, DNASE1L2, DPPA3, DRC1,
DUSP9, DYSF, EBI3, EEF1A1, EIF3CL, EPHA1, F2RL3, FAM131C, FAM237A, FAM86B2, FBXO48, FOSB, FOXP3, FRZB, FSD2, FZR1, GAD1, GALNT5, GARIN5B, GATA5, GLOD5, GOLGA2, GPATCH3, GPR6, GPRC6A,
GRAP, GRAPL, GTSF1, H2BW2, H3C14, HDAC1, ID2, IL17REL, IL1A, IL23R, ITGB2, JHY, KCNK12, KCNK4, KIF21B, KLHL34, KLK1, KRT20, KRTAP12-1, KRTAP13-4, LGI1, LKAAEAR1, LMAN1L, LMAN2, LRRC3,
LRRC31, LRRN4CL, LSP1, LYST, MAOA, MDFIC2, METTL21C, MEX3D, MILR1, MLN, MMP10, MMP13, MSH6, MT3, MYBPHL, MYOCOS, MYOM2, NAT16, NCKAP1L, NDUFA11, NDUFAF3, NHSL1, NID1, NPIPA8, NPIPB9,
NR2C2AP, NRARP, NSF, NSL1, NUBP2, OASL, OCM, OLIG2, OPA1, OR10AG1, OR2A1, OR4D1, OR5A1, OSTN, OVGP1, PCDH8, PCDHAC2, PCDHB14, PCDHGA3, PCDHGB5, PCGF3, PECAM1, PGA5, PHF24, PHOX2A,
PIK3C3, PLA2G1B, PLEK2, PLVAP, PNMA6F, POLR2A, PPM1M, PPP1R42, PRDM16, PRR29, PRSS21, PSG4, PSMD14, PTH1R, PTTG1, RASIP1, RERGL, RGS4, RGS9BP, RNF133, RNF222, ROPN1L, RPLP1, RSPH10B, RSPH4A,
RTBDN, RTN4RL1, S100G, SGCZ, SHISA8, SIGLEC15, SLAMF6, SLC19A1, SLC32A1, SLC35F5, SNRPD1, SPAM1, SPDEF, SPMIP3, SPP2, SPRYD3, SRA1, STAMBPL1, SYCP1, SYNGR4, TAF1C, TAS1R1, TAS2R19, TBC1D28, TEX101,
TIGIT, TLR6, TLR8, TMEM156, TMEM176A, TMEM215, TMEM217, TMPPE, TNFRSF6B, TPM4, TRIM28, TRIM56, TRIM74, TRPC6, TRUB2, TSPAN32, TTC36, TUBA3E, UBE2R2, UBQLNL, UPB1, UPK3A, VXN, WFDC11, WNT9B,
ZFP57, ZGLP1, ZNF419, ZNF541, ZNF664-RFLNA, ZSCAN22
